Organism: Homo sapiens
Source: Harmonizome dataset Tahoe Therapeutics Tahoe 100M Perturbation Atlas
Set type: drug perturbation
Association: gene-drug perturbation associations by differential expression of gene following drug perturbation
Measurement: gene expression by RNA-seq

Increased expression (100):
- IGFBP3 (insulin like growth factor binding protein 3)
- HSP90AB1 (heat shock protein 90 alpha family class B member 1)
- EEF2 (eukaryotic translation elongation factor 2)
- GRB10 (growth factor receptor bound protein 10)
- RICTOR (RPTOR independent companion of MTOR complex 2)
- KDM2A (lysine demethylase 2A)
- RPL3 (ribosomal protein L3)
- GOLGA4 (golgin A4)
- MYH9 (myosin heavy chain 9)
- LOX (lysyl oxidase)
- PTPN12 (protein tyrosine phosphatase non-receptor type 12)
- NFAT5 (nuclear factor of activated T cells 5)
- EIF4H (eukaryotic translation initiation factor 4H)
- USP34 (ubiquitin specific peptidase 34)
- FLNB (filamin B)
- HDLBP (high density lipoprotein binding protein)
- P4HB (prolyl 4-hydroxylase subunit beta)
- LOC112694756 (uncharaterized LOC112694756)
- BASP1 (brain abundant membrane attached signal protein 1)
- APP (amyloid beta precursor protein)
- DOCK5 (dedicator of cytokinesis 5)
- HIVEP2 (HIVEP zinc finger 2)
- UBR4 (ubiquitin protein ligase E3 component n-recognin 4)
- KDM3A (lysine demethylase 3A)
- FAM13A (family with sequence similarity 13 member A)
- COPA (coat protein complex I subunit alpha)
- UBA6 (ubiquitin like modifier activating enzyme 6)
- SPAG9 (sperm associated antigen 9)
- FHIP1A (FHF complex subunit HOOK interacting protein 1A)
- ARRDC3 (arrestin domain containing 3)
- NGLY1 (N-glycanase 1)
- ATP13A3 (ATPase 13A3)
- DDIT4 (DNA damage inducible transcript 4)
- ERO1A (endoplasmic reticulum oxidoreductase 1 alpha)
- SERPINB9 (serpin family B member 9)
- CXCL5 (C-X-C motif chemokine ligand 5)
- SEC23A (SEC23 homolog A, COPII component)
- SUCO (SUN domain containing ossification factor)
- ITCH (itchy E3 ubiquitin protein ligase)
- IQGAP1 (IQ motif containing GTPase activating protein 1)
- AKAP12 (A-kinase anchoring protein 12)
- CALU (calumenin)
- UBR5 (ubiquitin protein ligase E3 component n-recognin 5)
- PPP1R15A (protein phosphatase 1 regulatory subunit 15A)
- GOLGA2 (golgin A2)
- ZEB2 (zinc finger E-box binding homeobox 2)
- TNIP1 (TNFAIP3 interacting protein 1)
- SEC31A (SEC31 homolog A, COPII component)
- OS9 (OS9 endoplasmic reticulum lectin)
- RBPJ (recombination signal binding protein for immunoglobulin kappa J region)
- PIK3C2A (phosphatidylinositol-4-phosphate 3-kinase catalytic subunit type 2 alpha)
- UBE2H (ubiquitin conjugating enzyme E2 H)
- P4HA1 (prolyl 4-hydroxylase subunit alpha 1)
- ACBD3 (acyl-CoA binding domain containing 3)
- PICALM (phosphatidylinositol binding clathrin assembly protein)
- RAP1B (RAP1B, member of RAS oncogene family)
- SETD5 (SET domain containing 5)
- APLP2 (amyloid beta precursor like protein 2)
- EIF3B (eukaryotic translation initiation factor 3 subunit B)
- ZC3H11A (zinc finger CCCH-type containing 11A)
- RABGEF1 (RAB guanine nucleotide exchange factor 1)
- CSDE1 (cold shock domain containing E1)
- RAB8B (RAB8B, member RAS oncogene family)
- NAMPT (nicotinamide phosphoribosyltransferase)
- TRIO (trio Rho guanine nucleotide exchange factor)
- PCBP2 (poly(rC) binding protein 2)
- DYNC1H1 (dynein cytoplasmic 1 heavy chain 1)
- AKAP9 (A-kinase anchoring protein 9)
- YEATS2 (YEATS domain containing 2)
- CALR (calreticulin)
- PABPC1 (poly(A) binding protein cytoplasmic 1)
- RAB6A (RAB6A, member RAS oncogene family)
- TTC3 (tetratricopeptide repeat domain 3)
- PFKP (phosphofructokinase, platelet)
- ZFAND3 (zinc finger AN1-type containing 3)
- ESYT2 (extended synaptotagmin 2)
- MAP2K1 (mitogen-activated protein kinase kinase 1)
- CSNK1A1 (casein kinase 1 alpha 1)
- ELP2 (elongator acetyltransferase complex subunit 2)
- HOOK2 (hook microtubule tethering protein 2)
- YWHAG (tyrosine 3-monooxygenase/tryptophan 5-monooxygenase activation protein gamma)
- GIGYF2 (GRB10 interacting GYF protein 2)
- RAB5A (RAB5A, member RAS oncogene family)
- HM13 (histocompatibility minor 13)
- SIK3 (SIK family kinase 3)
- CNOT2 (CCR4-NOT transcription complex subunit 2)
- CTNND1 (catenin delta 1)
- SUPT6H (SPT6 homolog, histone chaperone and transcription elongation factor)
- SEPTIN2 (septin 2)
- FOXO3 (forkhead box O3)
- AKAP13 (A-kinase anchoring protein 13)
- RNF24 (ring finger protein 24)
- HSPA5 (heat shock protein family A (Hsp70) member 5)
- IGF2BP2 (insulin like growth factor 2 mRNA binding protein 2)
- SRP54 (signal recognition particle 54)
- LRRFIP1 (LRR binding FLII interacting protein 1)
- FMNL2 (formin like 2)
- HILPDA (hypoxia inducible lipid droplet associated)
- COG5 (component of oligomeric golgi complex 5)
- OPTN (optineurin)

Decreased expression (100):
- GAPDH (glyceraldehyde-3-phosphate dehydrogenase)
- MT2A (metallothionein 2A)
- PDE4D (phosphodiesterase 4D)
- FTL (ferritin light chain)
- VIM (vimentin)
- TMSB10 (thymosin beta 10)
- RPLP1 (ribosomal protein lateral stalk subunit P1)
- CDH13 (cadherin 13)
- RPL35A (ribosomal protein L35a)
- MAGI2 (membrane associated guanylate kinase, WW and PDZ domain containing 2)
- PHLDA1 (pleckstrin homology like domain family A member 1)
- IMMP2L (inner mitochondrial membrane peptidase subunit 2)
- RPS19 (ribosomal protein S19)
- RPL32 (ribosomal protein L32)
- EFNA5 (ephrin A5)
- DPYD (dihydropyrimidine dehydrogenase)
- ITGA2 (integrin subunit alpha 2)
- RPS8 (ribosomal protein S8)
- SYT1 (synaptotagmin 1)
- CD44 (CD44 molecule (IN blood group))
- GPC6 (glypican 6)
- RPS29 (ribosomal protein S29)
- RPLP2 (ribosomal protein lateral stalk subunit P2)
- RPL31 (ribosomal protein L31)
- HMGA2 (high mobility group AT-hook 2)
- HSP90AA1 (heat shock protein 90 alpha family class A member 1)
- RPS24 (ribosomal protein S24)
- LRMDA (leucine rich melanocyte differentiation associated)
- RPS6 (ribosomal protein S6)
- RPL28 (ribosomal protein L28)
- EGR1 (early growth response 1)
- RPS21 (ribosomal protein S21)
- RPL34 (ribosomal protein L34)
- IER3 (immediate early response 3)
- TFPI2 (tissue factor pathway inhibitor 2)
- RPLP0 (ribosomal protein lateral stalk subunit P0)
- CDCP1 (CUB domain containing protein 1)
- SAMD9 (sterile alpha motif domain containing 9)
- RPL37A (ribosomal protein L37a)
- ASPH (aspartate beta-hydroxylase)
- NRG1 (neuregulin 1)
- RPL12 (ribosomal protein L12)
- PARP14 (poly(ADP-ribose) polymerase family member 14)
- RAD51B (RAD51 paralog B)
- EDIL3 (EGF like and discoidin domains 3)
- HIF1A (hypoxia inducible factor 1 subunit alpha)
- SUMF1 (sulfatase modifying factor 1)
- TIMP1 (TIMP metallopeptidase inhibitor 1)
- COXFA4L3 (cytochrome c oxidase associated subunit FA4L3)
- RPS13 (ribosomal protein S13)
- ZSWIM6 (zinc finger SWIM-type containing 6)
- ZBTB20 (zinc finger and BTB domain containing 20)
- APBB2 (amyloid beta precursor protein binding family B member 2)
- B2M (beta-2-microglobulin)
- OXR1 (oxidation resistance 1)
- KCTD16 (potassium channel tetramerization domain containing 16)
- HMGA1 (high mobility group AT-hook 1)
- ALCAM (activated leukocyte cell adhesion molecule)
- RPS16 (ribosomal protein S16)
- NHS (NHS actin remodeling regulator)
- MAML3 (mastermind like transcriptional coactivator 3)
- RPL23 (ribosomal protein L23)
- GRIK5 (glutamate ionotropic receptor kainate type subunit 5)
- GNGT1 (G protein subunit gamma transducin 1)
- PSD3 (pleckstrin and Sec7 domain containing 3)
- RPL13A (ribosomal protein L13a)
- SDK1 (sidekick cell adhesion molecule 1)
- RPS25 (ribosomal protein S25)
- RHOBTB3 (Rho related BTB domain containing 3)
- FOXP1 (forkhead box P1)
- ACTG1 (actin gamma 1)
- RPL36 (ribosomal protein L36)
- ATP5MC2 (ATP synthase membrane subunit c locus 2)
- STAT1 (signal transducer and activator of transcription 1)
- DST (dystonin)
- CACNA2D3 (calcium voltage-gated channel auxiliary subunit alpha2delta 3)
- ATG7 (autophagy related 7)
- PHF14 (PHD finger protein 14)
- MSRB3 (methionine sulfoxide reductase B3)
- ATXN1 (ataxin 1)
- INPP4B (inositol polyphosphate-4-phosphatase type II B)
- IFITM3 (interferon induced transmembrane protein 3)
- MAP1B (microtubule associated protein 1B)
- DCBLD2 (discoidin, CUB and LCCL domain containing 2)
- IFI6 (interferon alpha inducible protein 6)
- DDX60L (DExD/H-box 60 like)
- LGALS1 (galectin 1)
- ANTXR2 (ANTXR cell adhesion molecule 2)
- RPS5 (ribosomal protein S5)
- RPL17-C18orf32 (RPL17-C18orf32 readthrough)
- NFKBIZ (NFKB inhibitor zeta)
- CCSER1 (coiled-coil serine rich protein 1)
- RPL11 (ribosomal protein L11)
- AGAP1 (ArfGAP with GTPase domain, ankyrin repeat and PH domain 1)
- RPS12 (ribosomal protein S12)
- EXOC4 (exocyst complex component 4)
- ZNF804A (zinc finger protein 804A)
- VCL (vinculin)
- UBE2E2 (ubiquitin conjugating enzyme E2 E2)
- LMAN1 (lectin, mannose binding 1)

Gene set: Malotilate_NCI-H1792
Malotilate perturbation in NCI-H1792 cell line (Tahoe Therapeutics)
